Augments Il-4-Induced Stat6 Batf GSE123603 2
Homo sapiens, Enrichr library RNAseq Automatic GEO Signatures Human

Study: GSE123603
Set type: genes differentially expressed between conditions of a GEO RNA-seq study

Up-regulated or higher (250):
ACE, ACOT7, ADA, ADAMTSL4, AF165138.7, AHR, AKAP12, AKAP5, AKIRIN1, AL513523.1, AL513523.2, ALDH1A2, ALOX15, ALOX15B, ANKRD20A1, ANPEP, APOL4, AQP3, ARAP2, ARHGAP26, ARL4C, ARRDC4, ASGR2, ATXN1, B3GNT7,
BATF3, BCL2L11, BCL7A, BMAL2, C17orf58, C3orf18, CABLES1, CACNB4, CASP7, CASS4, CAVIN1, CBR3, CCL13, CCL17, CCL18, CCL23, CCL26, CCL28, CCL4, CCNH, CCSAP, CD1C, CD1E, CD200R1, CD209,
CD226, CD274, CDR2, CH25H, CHCHD7, CHDH, CHI3L2, CIITA, CISH, CLEC10A, CLEC19A, CLEC1A, CLEC4A, CLEC7A, CLNS1A, CNN2, CR1, CR2, CRB2, CREBL2, CRYZ, CSF2RB, CTNNAL1, CTSC, CTTNBP2,
CYP27B1, DACT1, DCUN1D2, DCUN1D3, DHRS11, DNAH3, DUOX1, DUOXA1, DUSP16, EFNA1, EHF, EMB, ENPP2, EPOP, EPS15, ERI1, ESPNL, ETV3, F13A1, FAM110B, FAM20A, FAR2, FARP1, FCER1A, FCER2,
FGD2, FGL2, FKBP1A, FKBP5, FLVCR2, FOSL2, FOXQ1, FRMD4A, FST, FZD2, GADD45A, GAS6, GCA, GGT5, GGTA1P, GK, GLIPR2, GNG10, GPR146, GUCA1A, H6PD, HOMER2, HOPX, HRH2, HSD11B1,
IGF2BP2, IGHE, IL17RB, IL21R, IL22RA2, INHBE, IRF4, IRF8, ITGA7, ITGB8, ITPRIPL2, JAK3, KCNK6, KIAA0040, LAMP3, LAP3, LHFPL6, LRRC4, LYRM1, MAFF, MAOA, MAP1A, MAP2K6, MFNG, MID2,
MRC1, MYCL, MYORG, N4BP1, NFATC2, NFE2, NFIL3, NOCT, NPR1, NR4A3, NUDT16, NUDT16L2P, ODF2, OLFML3, OTUD6B, PALLD, PAPSS2, PARM1, PARP8, PDGFB, PFKP, PICALM, PIK3R1, PKD2, PLA2G5,
PLXDC1, PLXNA2, POU5F1P3, PPFIBP1, PPFIBP2, PPP1R3B, PPP1R7, PRPS1, PTGER2, PXYLP1, QSOX1, RAB33A, RBMS2, RBPJ, RGL1, RHO, RNF19B, RP1-152L7.5, RP11-48B14.1, RP11-497H16.7, RP11-632K20.2, RP5-850E9.3, RPIA, RSKR, RUFY4,
SCIMP, SCN11A, SCRN1, SIDT2, SIGLEC10, SIGLEC14, SIGLEC6, SLA, SLAMF1, SLC22A4, SLC26A6, SLC26A9, SLC27A3, SLC43A2, SLC45A4, SLC6A7, SMAD7, SOCS1, SPINT2, SRGAP2C, ST6GAL1, ST8SIA6, STK17B, SUOX, SYNJ2,
SYT17, SYT6, TGFA, TGFBI, TGM2, THBD, TJP2, TMEM130, TMEM236, TMEM26, TMEM273, TRAF5, TREML2, TSPAN7, TTC9, TUBA1A, UBE2F, UBL3, UGP2, VSIG10L, WNT5A, WNT5B, XPNPEP2, XXYLT1, ZNF365

Down-regulated or lower (250):
ABCA1 ABCB9 ABCC1 AC006116.22 ACOT1 ACSF3 ACSL4 ACVRL1 ADAM28 ADGRD1 ADGRE1 ADRA2B AGTRAP ALOX5 ALOX5AP AMDHD1 ANKRD28 ANKRD36 ANKRD50 ANTXR1 AP1M2 ARAP3 ARHGAP15 ARHGAP22 ARHGAP24
ARID3B ASB1 ASB2 ATP8B4 B3GNT8 BAG3 BASP1 BCL11A BHLHE41 C3AR1 C5AR1 C5AR2 CAMK2B CCDC102B CCDC149 CCDC162P CCDC88C CD101 CD14 CD163 CDA CDK14 CDKN2B CELF1 CEP152
CHRD CLEC4E CLEC5A CLSPN COL8A2 CREB3L2 CSF3R CYBB CYTH3 DBN1 DCLK2 DENND2B DENND3 DGKG DIXDC1 DPYSL3 DRD2 DUSP10 DYNLT2B EFR3B ELMO2 ENTPD1 FAM78A FANCE FBP1
FBXO38 FCAR FCGR1A FCGR1BP FCN1 FFAR4 FLOT1 FLRT2 FMN1 GALNTL6 GAS7 GCHFR GCLC GDF15 GJB6 GLRX GPR84 GPR88 GRAMD1C GTF2I HAL HEATR4 HGF HIVEP1 HK2
HPSE HTR2A HTR7 HTRA1 ICAM4 IER3 IFT122 IGF2BP3 IGFN1 IKBKE IL18 INPP4A IQGAP2 IQGAP3 ITGA6 ITGAL ITGB1BP1 ITPRIP KANK1 KANK2 KCNJ5 KCNJ5-AS1 KCTD12 KDR KIAA1210
KLHDC8B KRT17P1 KYNU LAIR1 LANCL3 LAT2 LFNG LGALSL LILRA5 LOXHD1 LRCH1 LRGUK LRRC25 LTA4H MADD MCM10 MCTP1 ME1 MEI1 MERTK MFGE8 MFSD2A MITF MKI67 MMP2
MPEG1 MROH7 MUC21 MYADM MYD88 NAA16 NAF1 NCF1 NDRG1 NDUFB9 NHS NPL NUMB OAF OLIG1 OPRM1 P2RX1 P2RX7 PAQR5 PARVG PCDHGC3 PDLIM1P4 PIGR PIM1 PINK1
PMFBP1 PPM1H PPP1R13B PRKCB PRKCD PRKCH PRXL2A PRXL2B PTK2B RAB3D RADX RASA3 RASGEF1B RASL11B RCBTB2 RET RGCC RGS20 RHOBTB2 RIOX1 ROCK1 RRM2 SDC3 SDS SELENOP
SH3GLB1 SH3RF3 SKIL SLC11A1 SLC1A4 SLC22A15 SLC27A1 SLC38A12 SLC38A2 SLC44A2 SLC45A3 SLC9A1 SLC9A7P1 SNTB1 SPATA12 SPON1 SPTBN1 SPTBN2 STARD4 STBD1 STX2 SYNE1 SYT12 SYTL3 TAMALIN
TCF19 TDRD6 TESK2 TLR7 TM4SF19 TMEM156 TMEM163 TMPRSS5 TNS1 TOM1L2 TSC22D1 TTLL4 UBE2C VAV1 VAV3 VGLL4 VNN1 VNN2 VSIG4 WFDC1 WIPF3 XXBAC-BPG181M17.5 ZDHHC14 ZNF281 ZNF618
